Organism: Homo sapiens
Source: Harmonizome dataset LINCS L1000 CMAP Chemical Perturbation Consensus Signatures
Set type: small molecule perturbation
Association: gene-small molecule associations by differential expression of gene following small molecule perturbation
Measurement: gene expression by L1000 assay

Increased expression (89):
ALDOC, IGFBP3, BNIP3, DDB2, HILPDA, PDK1, EGFR, P4HA1, EGR1, SLC2A1, PFKFB4, ERO1A, BNIP3L, PMAIP1, RIOK3, KDM3A, PHLDA3, PLOD2, KDM5B, ADM, BMAL1, TGFA, CDKN1A, GADD45B, ADRB2,
ZNF654, PAX8, HK2, FAM162A, STK17A, SERTAD2, CDH2, SEC61G, BEND5, TIPARP, NDRG1, PDGFA, INSIG2, SPAG4, MAFF, PADI3, AKAP12, GALE, SLC9A1, JUNB, DUSP14, PXDC1, DIRAS2, CREB5, PPP1R3C,
SPOCK1, REN, PPARD, CA9, ATF3, PFKP, IL13RA2, LBH, IL1A, BACH1, P4HA2, KCNJ16, INHBA, TGIF1, GPR87, NPPA, EPHA2, GLRX, TUFT1, NUSAP1, ZNF432, ZBED2, PFKFB3, CADM1, GRAMD2B,
TMEM40, DYRK3, ANGPTL4, SNAP25, ZNF185, IRF9, DUSP5, CEMIP2, IRF1, FOS, ITCH, CLK4, HERC3, ETS1

Decreased expression (69):
- MPZL1 (myelin protein zero like 1)
- METTL13 (methyltransferase 13, eEF1A N-terminus and K55)
- H2BC12 (H2B clustered histone 12)
- ABCA3 (ATP binding cassette subfamily A member 3)
- SLC29A2 (solute carrier family 29 member 2)
- DPAGT1 (dolichyl-phosphate N-acetylglucosaminephosphotransferase 1)
- NDUFAF3 (NADH:ubiquinone oxidoreductase complex assembly factor 3)
- GPR63 (G protein-coupled receptor 63)
- JHY (junctional cadherin complex regulator)
- NDUFS2 (NADH:ubiquinone oxidoreductase core subunit S2)
- MMACHC (metabolism of cobalamin associated C)
- ESRRA (estrogen related receptor alpha)
- ZNF141 (zinc finger protein 141)
- PCDHGB6 (protocadherin gamma subfamily B, 6)
- ANKEF1 (ankyrin repeat and EF-hand domain containing 1)
- CPT1A (carnitine palmitoyltransferase 1A)
- EIF2B4 (eukaryotic translation initiation factor 2B subunit delta)
- ECHDC3 (enoyl-CoA hydratase domain containing 3)
- RUFY1 (RUN and FYVE domain containing 1)
- RPL37A (ribosomal protein L37a)
- EIF2B3 (eukaryotic translation initiation factor 2B subunit gamma)
- MKKS (MKKS centrosomal shuttling protein)
- CFAP68 (cilia and flagella associated protein 68)
- DNAAF2 (dynein axonemal assembly factor 2)
- GABRB3 (gamma-aminobutyric acid type A receptor subunit beta3)
- H2BC9 (H2B clustered histone 9)
- RAB13 (RAB13, member RAS oncogene family)
- PBX1 (PBX homeobox 1)
- DRC8 (dynein regulatory complex subunit 8)
- PKD2L2 (polycystin 2 like 2, transient receptor potential cation channel)
- RNF32 (ring finger protein 32)
- SLC25A23 (solute carrier family 25 member 23)
- CAMKMT (calmodulin-lysine N-methyltransferase)
- ACAD10 (acyl-CoA dehydrogenase family member 10)
- EIF3H (eukaryotic translation initiation factor 3 subunit H)
- DARS2 (aspartyl-tRNA synthetase 2, mitochondrial)
- RSAD1 (radical S-adenosyl methionine domain containing 1)
- TAF9B (TATA-box binding protein associated factor 9b)
- HDAC6 (histone deacetylase 6)
- ARHGAP11A (Rho GTPase activating protein 11A)
- POLR3E (RNA polymerase III subunit E)
- INSM1 (INSM transcriptional repressor 1)
- ORC2 (origin recognition complex subunit 2)
- COASY (Coenzyme A synthase)
- TRAPPC12 (trafficking protein particle complex subunit 12)
- PRORP (protein only RNase P catalytic subunit)
- SLC49A3 (solute carrier family 49 member 3)
- DLAT (dihydrolipoamide S-acetyltransferase)
- SCRN3 (secernin 3)
- FHOD1 (formin homology 2 domain containing 1)
- RTEL1 (regulator of telomere elongation helicase 1)
- MAEA (macrophage erythroblast attacher, E3 ubiquitin ligase)
- UNC13B (unc-13 homolog B)
- PNLIPRP2 (pancreatic lipase related protein 2 (gene/pseudogene))
- PTGDR (prostaglandin D2 receptor)
- PLA2G1B (phospholipase A2 group IB)
- CABP2 (calcium binding protein 2)
- TUBGCP5 (tubulin gamma complex component 5)
- GCG (glucagon)
- PRKG2 (protein kinase cGMP-dependent 2)
- JTB (jumping translocation breakpoint)
- THAP4 (THAP domain containing 4)
- PPAN (peter pan homolog)
- MROH9 (maestro heat like repeat family member 9)
- NUCLEOLIN (nucleolin multifunctional protein)
- ABCB7 (ATP binding cassette subfamily B member 7)
- RMND5B (required for meiotic nuclear division 5 homolog B)
- IFT140 (intraflagellar transport 140)
- CHRNA5 (cholinergic receptor nicotinic alpha 5 subunit)

Gene list: VLX-600
